Gene list: Nateglinide-625 mg/kg in CMC-Rat-Kidney-5d
Species: Rattus norvegicus
Database: Enrichr library DrugMatrix
Set type: genes differentially expressed in rat or human cells and tissues after a compound
Resource: https://ntp.niehs.nih.gov/drugmatrix/

Up-regulated or higher (290):
Cops9, Mgll, Sar1b, Mpp1, Slc66a2, Espn, Capn15, Cldn3, Fhl1, Bdh2, Id2, Plbd2, Ywhah, Eef1b2, Prph, Mrps5, Trim28, Mtmr11, Tmt1a, Scn4a, Fmnl1, Chst10, Ddx6, Cpne3, Rnf181,
Slc49a4, Selenop, Emc6, Tsc22d4, Mrpl53, Eps8, Kgd4, Tmem252, Acox1, Wbp2, Slc7a9, Usp8, Defb1, Cdip1, Mtarc2, Chd1l, Larp4b, Rapgef5, Nit1, Sf3b2, Cnot8, Lypla1, Sult1c2a, Pold4, Atp5f1c,
HIST1H4B, Pecr, Araf, Herpud1, Marchf6, Cndp1, Cth, Krt7, Uhrf2, Med1, Nsmaf, Ddc, Bckdk, Pfdn1, Slc22a2, Igfbp3, Rps11, Tpm4, Crat, Dpp7, Zc3h7b, Lamp1, Src, Rai14, Hcfc1r1,
Cstb, LOC302085, Pcbp1, Cxcl10, Mag, Plac8, Apeh, Acaa1b, Iah1, Ptprj, Btf3, Bkgd, Rps3a, Hipk1, Ntmt1, Ethe1, Nr1d2, Trappc1, Cpq, Acadm, Tgm2, Tns1, Cmbl, Ppcs, Phb2,
Atp6v0b, Fth1, Pth2r, Snx5, Kti12, Hao2, Perp, Stat3, Slc7a7, Mrpl16, Sars1, Banf1, Ndrg1, Uap1l1, Ikzf5, Agxt2, Aldh6a1, Rps17, Rbbp7, Ubr4, Ugdh, Mgat4b, Kiaa1191, Anapc2, Ppfia4,
Vps51, Dusp7, Adipor2, Adora3, Dab2ip, Rin2, Gamt, Gldc, Pbld1, Pmvk, Pef1, Cnpy3, Brd2, Tubb4b, Slc17a5, Hprt1, Rhoc, Mgst1, Pkd2, Ppp4r3a, Abcc4, Etnk1, Ptgds, Tmem39b, Hspbap1,
Plec, Ren, Nptxr, Lyplal1, RGD1563521, Pnpla2, Sat2, Mrps12, Uso1, Ahcy, Atp5f1a, Emc3, Ing4, Gramd1b, Dusp2, Dram2, Scoc, Gatm, Rnf5, Gsta3, Cmpk1, Mgp, Ldhb, Abhd14b, Sema6d,
Gda, Oplah, Creg1, Bsg, Oxa1l, Ghdc, C18h18orf32, Slc6a18, Plat, Cxxc5, Gnb1, Proc, Mmp11, Usp2, Hmgn1, Rarres2, Hspa8, Papss1, Isg20l1, Cpeb4, Retsat, Crb3, Coa5, Serf2, Cxcl11,
Rdh16, Popdc2, Gdi2, Psmd3, Glul, Hibadh, Rnf10, Rab5if, Hand1, Hpn, Psmb7, Nlgn2, Clcn1, Ccn2, Grhpr, Cisd1, Grn, Calb1, Pck1, Ube2j2, Cpt1a, Fbln5, Maf, Ctsh, Sert1,
Tnfrsf12a, Fbxw11, Ammecr1l, Asxl1, Pabir1, Galnt11, Epb41l5, Apoe, Srsf5, Acat1, Hmga2, Mmp2, Nedd4l, Rmdn3, Cyb5a, Htra1, Dnajb9, Slc25a45, Gclc, Slc2a2, Acsm2, Cdkn1a, Tsc22d3, Tbca, Hadh,
Klf9, Glod5, Khk, Wdfy1, Fkbp5, Baat, Cxcl16, Mrpl30, Bloc1s2, Decr1, Gdf15, Tsku, Tspan3, P4hb, Nat8f3, Thnsl2, Csde1, Tacr1, Ctdsp1, Rpl23, Pcsk7, Psat1, Pah, Slc27a2, Slc4a4,
Folr1, Inhbe, Tsc22d1, Fam111a, Atp6v1c1, Hrg, Snx3, Rpp14, Vamp2, Acta2, Ube2b, Maf1, Mrps25, Cox7a2l, Aadat

Down-regulated or lower (310):
Acaa2, Acadl, Acads, Acp5, Acss2, Acy1, Acyp1, Adh1c, Adi1, Ak3, Akr1a1, Akr1b1, Akr7a3, Alad, Anapc5, Ankib1, Ankrd10, Ankrd13c, Anp32a, Anxa5, Ap2m1, Apcs, Arl2bp, Armc10, Aspa,
Atp1b1, Atp5mc1, Atp5mc2, Atp5mf, Atp5pb, Atp5po, Atp6ap2, Atp6v1a, Atp6v1f, Babam1, Bckdhb, Bend5, Bex3, Bola1, Btg2, C1qbp, Calm2, Camk2n1, Canx, Cbs, Ccdc126, Cd63, Cd74, Cdipt, Cdkn2c,
Cela1, Cept1, Ces1c, Cfl1, Cggbp1, Chmp5, Chordc1, Churc1, Cidea, Cisd3, Clcnka, Clk4, Clns1a, Clta, Cltrn, Comt, Copz1, Coq3, Coq7, Cotl1, Cox5a, Cox7b, Cpt1b, Cr1l, Crocc,
Crtap, Ctsl, Cx3cl1, Cyb5b, Cycs, Cyp2e1, Cyp4a8, Dao, Dcn, Dcxr, Depp1, Dhrs1, Dhrs11, Dio1, Dpp4, Dstn, Dynll1, Egf, Eif4g2, Emc10, Enpep, Epcam, Exosc4, Ezr, Fahd2a,
Fh, Fmc1, Fmo1, Fxyd2, G0s2, G6pc1, Gabarap, Gbe1, Gclm, Glyr1, Gstp1, Gyg1, H1f0, Hnmt, Hnrnpm, Hspa4, Hspe1, Ibsp, Igfbp5, Immt, Ip6k1, Irf2bpl, Itm2c, Itpa, Jtb,
Jun, Kank1, Kdelr1, Kdelr2, Klc1, Klhdc8a, Pnp, Ldha, Ldhal1, LOC100910973, LOC690109, Lrp2, Lrpap1, Lrpprc, Lypla2, Macroh2a1, Map4k3, Marcks, Mdh1, Mdh2, Mfn2, Miga2, Mrfap1, Mrpl15, Mrpl18,
Mrpl27, Mrps35, Mtmr6, Ndel1, Ndufa5, Ndufb10, Ndufb7, Ndufb8, Ndufv2, Nedd8, Nek7, Nfe2l2, Nherf1, Nid2, Nme2, Nnt, Nomo1, Nr0b2, Nrep, Nudt4, Nudt7, Ola1, Osbpl9, Osgin1, Ostf1,
Pacc1, Pcca, Pccb, Pcolce, Pdcd6ip, Pdia3, Pdpk1, Pdrg1, Pgam1, Pgcka1, Pgk1, Pitpnb, Pklr, Plau, Pmpca, Pnrc1, Polr2f, Ppp1r1a, Ppp2cb, Prdx1, Prdx2, Prelid1, Prlr, Prodh2, Prr13,
Psma4, Psma5, Psmb3, Psmc1, Psmd2, Psmd6, Psme1, Psmg1, Ptcd3, Ptger3, Pttg1ip, Pyroxd2, Rab11a, Rack1, Ran, Ranbp1, Rap1gap, Rbm10, Rbp1, RGD1561181, RGD1564906, Rheb, Rpl10, Rpl10a, Rpl12,
Rpl21, Rpl29, Rpl39, Rpl6, Rps10, Rps15, Rps19, Rps6, Rps8, Rpsa, Rufy1, S100a4, Samm50, Sdcbp, Sdhd, Sec31a, Selenof, Sephs2, Septin4, Serp1, Skap2, Slc22a12, Slc25a10, Slc25a25, Slc25a3,
Slc25a30, Slc3a1, Slc4a11, Slc7a12, Smad5, Smpd1, Snn, Snrnp27, Snrpel1, Snw1, Sod1, Sostdc1, Sparc, Spp1, Spp2, Srrm2, Stmn1, Stt3b, Stx7, Sub1, Sumo3, Swi5, Tceal9, Tcp1, Thap4,
Tle2, Tle5, Tmed2, Tmed7, Tmed9, Tmem167b, Tmem223, Tmem50a, Tmpo, Tpt1, Trappc6a, Tspan12, Txn1, Txndc15, Uck1, Ucp1, Ugp2, Umod, Uqcrc2, Uqcrh, Urod, Use1, Usp14, Usp33, Vdac2,
Vdac3, Vim, Vps29, Wdr13, Wsb2, Xpo7, Xylb, Ybx3, Zfp36, Zfp36l1
